Organism: Homo sapiens
Source: Enrichr library LINCS L1000 Chem Pert Consensus Sigs
Set type: genes differentially expressed after treatment with a drug or compound
Resource: https://maayanlab.cloud/sigcom-lincs/#/Download

Up-regulated or higher (246):
ACP6 ACSM3 ADD3 AGPAT2 AGR2 AGT AIF1 AK4 AKTIP ALDH1A1 ALDH1A2 AMACR AOC1 APLP2 APOBEC3B ARHGAP26 ARHGDIB ASCL1 ASRGL1 ATP5MC2 AZIN1 BAMBI BBOX1 BHLHE41 BIN1
BSG BSPRY BTG2 CAPN3 CAPZB CASP1 CCR1 CD200 CD74 CD93 CDH2 CDK1 CENPU CEP70 CHD7 CKB CKS2 CLCA1 CLCA2 CLDN10 CLDN7 CLDN8 CLIC3 COL1A2 COQ2
COX17 CPD CRYL1 CTSH CUX1 CX3CR1 CYBA CYBB DACH1 DAPK1 DAZAP2 DEFB1 DHRS11 DIRAS3 DLD DLK1 DNASE2 DUSP1 EMX2 EPCAM EREG ESRP1 F13A1 F2R FABP1
FABP7 FAM107A FAR2 FCER1G FCGBP FCN1 FGB FGG FOSL2 FOXG1 GALNT3 GATM GFAP GLUL GPM6A GPM6B GRK2 GSTA4 HEPH HES1 HLA-DRA HLA-DRB1 HMMR HOPX HPGD
HSPA2 HSPB1 ICA1 ID4 IDH2 IGFBP2 IGFBP5 IL2RB IL2RG IMPA2 ITFG1 JUND KDELR3 KDM3A KMO KRT20 LGALS1 LGALS2 LILRA2 LSM5 LSM7 LTF LYN MAP2K6 MAP3K1
MARCKS MATR3 MDK METRN MGAM MGP MPZL2 MRPL23 MRPL42 MS4A6A MSX1 MUC1 MYB MYCL NCAM1 NCOA1 NDRG1 NDUFC1 NDUFV2 NIPSNAP2 NME4 NPC2 NPDC1 NR3C1 NRCAM
NREP NSMF NUSAP1 OAT OLFM4 P2RX4 PAEP PAK1 PARM1 PCCB PCP4 PCYOX1 PDE4B PDP1 PDZK1IP1 PEX11A PFKL PGGHG PGLS PHYH PLN PLOD2 PLTP POLR2J POP5
PPP2R3C PPP2R5E PRKAG1 PRKCB PRKCH PTPRD PUF60 QPCT RAB11FIP1 RAB20 RARRES1 RASA4 RASGRP1 RFC2 RHOB RNASE6 RNASET2 RNF167 RPL36 RUBCNL S100A7 S100A8 S100A9 SCAMP1 SCYL2
SELENOP SERHL2 SH3YL1 SHTN1 SIDT1 SIGIRR SIRT3 SLC15A2 SLC26A3 SLC2A4RG SLC39A4 SLC3A1 SLC47A1 SMPDL3A SORL1 SPARC SPARCL1 SPINK5 SRC ST14 SYK TARP TCF4 TCTN1 TGFBR2
TLR4 TMOD1 TNIK TOX3 TRAPPC3 TREM1 TRIP6 TRMT5 TSPAN12 TTC39A TUBB2A TXNDC9 TXNIP TYRP1 UBE2M UBE2S VAV3 VCAN YME1L1 YWHAZ ZBTB38

Down-regulated or lower (247):
INHBB, TENT4A, MAMLD1, VEGFA, BCAM, MT1E, DDX21, SIK1, NPAS2, APOD, CST1, HEATR1, EIF1AY, MT1G, RBPJ, IRS1, MAGEA1, NPY1R, SDC4, ANXA1, EXT1, SCGB2A2, FSCN1, LRP8, THAP11,
KRT17, SPP1, CFH, ADO, TIMP3, FN1, PHLDA1, ZEB1, PXDN, PIK3CD, JAG1, COL11A1, NUP153, ABCC1, LRRC8D, AVPI1, TGFBI, TSPAN4, SLC39A14, FAM114A1, PRRC2C, FZD2, POLR3G, IL7R, IL6,
RGCC, CHRDL1, NGFR, SCML1, COMP, RAB9A, CXCL9, GNAI1, SAMD4A, FABP4, NVL, SLC39A8, MAP4K5, ACOT9, CTSL, SOX9, GSTM3, OLFML2A, SLCO3A1, STK10, DNAJC6, CHI3L1, BEX3, DNAJA3, CXCL2,
NOAZFP, CEBPB, LTBP2, ARHGAP29, ANOS1, PPBP, KDM5D, TASOR2, DSE, SERPING1, LGALS3BP, LARP6, AXL, MT1H, STAM, SSPN, ITPR3, AKR1C2, RSAD2, ANXA10, STAT6, KRT7, HMOX1, TAP1, ARNT2,
L1CAM, GBP1, SH3BP4, ZNF232, NEFH, HSD17B2, WDR3, SMAD3, CYTL1, LAP3, MEST, SERTAD2, SLC20A1, CLGN, PLXND1, PIEZO1, HSPA4, DCLK1, PPIF, KRT14, AMIGO2, CCN2, SLC30A1, NUP85, HSPA1A,
VAMP1, MFAP5, ZCCHC2, CRISPLD2, TRIM8, PALLD, ACKR3, HK2, MYO1B, MT1X, PDGFC, FKBP4, TXLNA, TFRC, AOX1, TGDS, MT1M, RAPGEF2, PPP1R3C, AKR1C1, TNFRSF10B, CAV1, RPS4Y1, MT1HL1, ELOVL4,
SLC7A5, POLR1B, CTH, IMP3, CXCL10, SLC38A1, CHAC1, RABGGTB, MAK16, ADGRG2, MAGEA4, LRRFIP1, COL16A1, MT2A, RND3, PIEZO2, NXN, SNAI2, C3, RBM34, DEPP1, HOXD1, INHBA, RALB, TOB1,
BCL2L1, SLC19A2, ADGRE5, RTN2, DUSP7, GREM1, ISG15, ITGA3, ORC1, SSBP2, BCAR3, DKC1, ADAT1, GPER1, MAGEA12, SLCO4A1, TNIP1, P3H1, SV2C, ASS1, FST, MAGEA6, ENAH, SV2B, IFI27,
ELF4, VCL, ADH1B, GAS1, CTSC, PPIB, E2F2, CD40, SUPV3L1, STC2, SLC38A2, RGS16, TIMM9, TNS3, NOP16, ITPRID2, CDC42EP3, DDX3Y, LPCAT4, CST4, PLAAT3, CHST15, ADIRF, PDHX, GABRE,
GCLM, BCAP31, PHLDA2, HAPLN1, PRDX4, TPBG, SLC2A1, SOCS2, TBK1, SYNM, ENPP1, MAGEA3, MT1F, EPHA2, PRRG1, CDH19, PLEKHM1, IFI44, TMPRSS3, AHSA1, CCL19, UCK2

Set: CO-102862
